Gene set: CPC006 HEC108 6H-cay10594-20.0
Species: Homo sapiens
Database: Enrichr library LINCS L1000 Chem Pert
Set type: genes differentially expressed after treatment with a drug or compound
Resource: https://clue.io/

Up-regulated or higher (59):
BATF, ARHGAP28, DNAJC9, CALCRL, HFE, MIA2, CFAP45, SKIC2, TRIM13, CHRNG, EP400, SYK, NAXD, CHRDL1, CACYBP, DNMT3L, DUSP22, GNB5, AKR1C2, CLTA, ATP2B2, C5, NTRK2, JUN, C6orf62,
IFNA2, CLU, BRCA2, MVB12B, ZXDC, DLGAP4, CEP83, CDK10, CDH3, CPNE1, FRMPD1, ECEL1, CRB1, KIF2C, UTP25, CCL25, CDK2, NOTCH1, NR3C1, RRP8, CBFA2T2, RRN3, CEP135, ENSA, ABL1,
EPN2, FBXL12, ASRGL1, BUB1, FAIM, CA12, CIZ1, OPLAH, CEP68

Down-regulated or lower (36):
- AAK1 (AP2 associated kinase 1)
- ADARB1 (adenosine deaminase RNA specific B1)
- ALOX5AP (arachidonate 5-lipoxygenase activating protein)
- AP1S2 (adaptor related protein complex 1 subunit sigma 2)
- APOA1 (apolipoprotein A1)
- ATP5MJ (ATP synthase membrane subunit j)
- ATP8A1 (ATPase phospholipid transporting 8A1)
- B9D2 (B9 domain containing 2)
- BMP3 (bone morphogenetic protein 3)
- CACNA1I (calcium voltage-gated channel subunit alpha1 I)
- CGA (glycoprotein hormones, alpha polypeptide)
- CLEC7A (C-type lectin domain containing 7A)
- DNTTIP2 (deoxynucleotidyltransferase terminal interacting protein 2)
- DTNB (dystrobrevin beta)
- EIF5A (eukaryotic translation initiation factor 5A)
- EPHX2 (epoxide hydrolase 2)
- FBXO21 (F-box protein 21)
- GOLGA2 (golgin A2)
- HADHA (hydroxyacyl-CoA dehydrogenase trifunctional multienzyme complex subunit alpha)
- HNRNPA3 (heterogeneous nuclear ribonucleoprotein A3)
- HUNK (hormonally up-regulated Neu-associated kinase)
- ID4 (inhibitor of DNA binding 4)
- IER3IP1 (immediate early response 3 interacting protein 1)
- IL27RA (interleukin 27 receptor subunit alpha)
- KLHL20 (kelch like family member 20)
- KRIT1 (KRIT1 ankyrin repeat containing)
- LDB3 (LIM domain binding 3)
- LILRB3 (leukocyte immunoglobulin like receptor B3)
- NPR2 (natriuretic peptide receptor 2)
- NRF1 (nuclear respiratory factor 1)
- P2RY2 (purinergic receptor P2Y2)
- PPFIBP2 (PPFIB scaffold protein 2)
- PPIA (peptidylprolyl isomerase A)
- PRR14 (proline rich 14)
- PTPN22 (protein tyrosine phosphatase non-receptor type 22)
- ZNF586 (zinc finger protein 586)
